# CPC013 VCAP 6H-BRD-K84677391-10.0

Organism: Homo sapiens
Source: Enrichr library LINCS L1000 Chem Pert
Set type: genes differentially expressed after treatment with a drug or compound
Resource: https://clue.io/

Up-regulated or higher (34):
ADGRB1 CAPN1 CROCC VIPAS39 CXCR3 LINC00588 CPN2 ATN1 CLPP BMP10 ATXN10 C2 SPAG1 CEP97 DENR APOOL CXCR1 AAGAB C1orf35 CYP51A1 CDKN2A GYS1 ANXA11 SBSPON CD6
GATA4 TSPOAP1 TMCO1 CBX3 CLDN15 UBE3C BABAM2 KAZN CGREF1

Down-regulated or lower (33):
- ADIPOR2 (adiponectin receptor 2)
- ATF1 (activating transcription factor 1)
- CALU (calumenin)
- CAT (catalase)
- CCP110 (centriolar coiled-coil protein 110)
- CGRRF1 (cell growth regulator with ring finger domain 1)
- CUL9 (cullin 9)
- DLEC1 (DLEC1 cilia and flagella associated protein)
- DPF2 (double PHD fingers 2)
- HNRNPH3 (heterogeneous nuclear ribonucleoprotein H3)
- HOXB8 (homeobox B8)
- HSPG2 (heparan sulfate proteoglycan 2)
- IDS (iduronate 2-sulfatase)
- IFNGR1 (interferon gamma receptor 1)
- IL16 (interleukin 16)
- INPP5D (inositol polyphosphate-5-phosphatase D)
- ITSN1 (intersectin 1)
- KCNA2 (potassium voltage-gated channel subfamily A member 2)
- L1CAM (L1 cell adhesion molecule)
- LHX1 (LIM homeobox 1)
- MCUR1 (mitochondrial calcium uniporter regulator 1)
- MVB12B (multivesicular body subunit 12B)
- NOX4 (NADPH oxidase 4)
- OR2W1 (olfactory receptor family 2 subfamily W member 1)
- PDGFA (platelet derived growth factor subunit A)
- PHC1 (polyhomeotic homolog 1)
- PPIA (peptidylprolyl isomerase A)
- PRAMEF11 (PRAME family member 11)
- SMYD3 (SET and MYND domain containing 3)
- TCFL5 (transcription factor like 5)
- TCP11L1 (t-complex 11 like 1)
- WFDC8 (WAP four-disulfide core domain 8)
- ZNF395 (zinc finger protein 395)
